Organism: Homo sapiens
Source: Harmonizome dataset CMAP Signatures of Differentially Expressed Genes for Small Molecules
Set type: small molecule perturbation
Association: gene-small molecule associations by differential expression of gene following small molecule perturbation
Measurement: gene expression by microarray

Increased expression (95):
ACSL4, ANKRD12, ANKRD6, APLP2, ASF1A, ATP6V0E1, AURKA, BMP8B, BTBD7, CD58, CEP43, CFLAR, CLCC1, CNOT9, COX5B, CRYBG3, DHRS7, DHX29, DYNC1LI2, EEF1D, EEF1E1, EIF5B, EZR, FBXO11, FGFR2,
GPATCH4, GRSF1, GUK1, H2AX, HDAC5, HNRNPA3P1, HSP90B1, HTT, IER3IP1, ING2, KANSL1L, KRAS, MAP3K8, MED18, MRPL41, NCKAP1, NFIB, NOP14-AS1, NOP16, NPEPPS, NUCKS1, OAZ3, OPHN1, OSGIN2, PAPOLA,
PAWR, PGK1, PMCH, PRRC2C, PTPN12, RAB2A, RANBP1, RECK, REL, RHEB, RMND5B, RPAIN, RPL14, RPL27A, RPL37A, RPL38, RPLP2, RPS11, S100A8, SAP30, SCAND2P, SH3BP2, SIAH1, SIKE1, SLC3A1,
SMARCA2, SMARCA4, SPRR1B, SRR, STON1, TAPBP, TFG, TM6SF1, TRAM1, TWF1, TXN, UBE2I, UTP18, VDAC3, WAPL, WSB1, YIPF4, YY1, ZNF639, ZNF770

Decreased expression (99):
ABCA12 ABCC6 ABI3BP ALDOC AP1B1 APBB3 B9D2 BAG4 BANP BBOF1 BCORL1 BMERB1 CAMTA2 CAPN15 CASZ1 CCDC121 CCDC25 CCDC85C CCNO CDK3 CEP170B CHAC1 CIC CLDN9 CNKSR1
CORT CRLF1 CTAGE9 CTNNBIP1 DSCAM DUSP8 DZANK1 EPPK1 FAM131A FAM50B FZD4 GASK1B GIT1 GNG4 GPATCH3 GPR143 GTF3C5 GUCY1B2 H3C2 HERC6 HGSNAT IMPDH1 INO80D IRF1 KCNK12
KLC2 KRT13 LHPP LPAR4 LZTS3 MAB21L4 MAFG MAPK10 MFAP2 MGRN1 MICAL1 MMP15 MYL5 NEK11 PCSK7 PIK3R2 PLCB3 PLXNA3 POLH RAB3D RCAN3 RFTN1 RGS19 SCN1B SEMA4A
SERPINF1 SLC12A8 SLC22A14 SLC25A23 SLC2A8 SLC35C1 STAG3L1 STARD5 STBD1 STK16 SULT4A1 TARP TCTA TESC TNFRSF11A TNS2 TPRA1 TUBA3C TUT1 VAX2 WDR33 ZFHX3 ZKSCAN3 ZNF34

Gene list: ifosfamide-3485
